Gene list: Expression In Mbnl1/2 KO MEFs Vs WT MEFs GSE60487
Species: Homo sapiens
Database: Enrichr library HDSigDB Human 2021
Study: GSE60487
Set type: gene signatures collected for Huntington's disease research
Resource: https://www.hdinhd.org/

Genes (1787):
AARS1, AASDH, ABCB10, ABCB7, ABCC5, ABCE1, ABCF1, ABCF2, ABCF2-H2BK1, ABHD13, ABHD16A, ABHD6, ABHD8, ABI2, ABL1, ABLIM3, ABRAXAS1, ACAD10, ACADL, ACBD5, ACD, ACE, ACER3, ACIN1, ACO1,
ACOX1, ACTR2, ACTR6, ACY3, ADAM9, ADAT3, ADGRF5, ADGRG2, ADGRL3, ADH5, ADK, ADPGK, ADPRS, ADSS2, AEBP1, AFAP1, AFF1, AFF4, AFG2A, AFG3L1P, AFG3L2, AFTPH, AGBL3, AGBL4, AGFG2,
AGO3, AGPAT5, AHRR, AIFM1, AIFM3, AJUBA, AKT3, ALG11, ALG14, ALKBH7, ALMS1, ALPL, AMD1, AMOTL2, ANAPC1, ANAPC10, ANAPC5, ANKDD1B, ANKRD11, ANKRD13A, ANKRD26, ANKRD29, ANKS1A, ANXA4, AP1M1,
AP3S2, APBB2, APOBEC3B, APOBEC3D, APOBEC3F, APOBEC3G, APOBEC3H, APONP, APPL2, ARF1, ARHGAP18, ARHGAP19, ARHGAP21, ARHGAP9, ARHGEF1, ARHGEF39, ARHGEF4, ARHGEF40, ARHGEF5, ARID1B, ARID2, ARL1, ARL5B, ARL6IP5, ARMC10,
ARMCX5, ARPC1A, ART3, ARV1, ASAH1, ASB18, ASTE1, ATAT1, ATF1, ATF2, ATF6B, ATG16L2, ATG9A, ATG9B, ATL2, ATN1, ATP5F1B, ATP5F1C, ATP5F1D, ATP5ME, ATP5MF, ATP5PB, ATP6V1H, ATR, ATXN1L,
ATXN7L2, ATXN7L3B, AUH, AURKB, AVL9, AZIN2, B2M, B3GALT1, B3GNT4, B4GALT4, B9D1, BABAM1, BAIAP2, BAIAP2L1, BAK1, BANF1, BARD1, BAZ2A, BBLN, BBS2, BBS5, BBS7, BCL2L13, BCL9L, BCLAF3,
BEND5, BEND6, BIRC8, BLOC1S4, BMP4, BMPR1A, BNIP3L, BOLA1, BPNT2, BPTF, BRAF, BRCA2, BRD2, BRI3, BRPF3, BSDC1, BTG1, BTG3, BUB1B, BUB3, BUD31, C1QBP, C1QL1, C1R, C2CD5,
CABYR, CACNA1D, CACNB1, CACYBP, CADM1, CALHM4, CALHM5, CAMSAP2, CAPN7, CAPZA1, CAPZA2, CARD10, CARM1, CARMIL1, CARNS1, CASP2, CASZ1, CATSPER2, CBARP, CBFA2T2, CBFA2T3, CBLL1, CBLL2, CBX1, CBX3,
CBX6, CCAR1, CCDC14, CCDC15, CCDC167, CCDC183, CCDC25, CCDC38, CCDC43, CCDC80, CCDC88A, CCDC90B, CCL25, CCL27, CCNB2, CCNG2, CCNI, CCNT1, CCP110, CCZ1, CCZ1B, CD47, CD82, CDA, CDC14A,
CDC25B, CDC26, CDC42SE1, CDCA4, CDCA7, CDCA7L, CDCA8, CDH17, CDIN1, CDK14, CDK17, CDK4, CDK5, CDK5RAP1, CDKN2AIP, CDKN2D, CDSN, CDYL, CEBPB, CEBPG, CEBPZ, CENPF, CENPI, CENPL, CENPM,
CENPP, CENPW, CENPX, CEP135, CEP192, CEP41, CEP44, CEP55, CEP57, CEP68, CEP83, CEPT1, CES1, CES1P1, CFAP20, CFAP410, CFDP1, CGN, CGNL1, CHCHD2, CHCHD2P9, CHCHD3, CHD1L, CHEK1, CHEK2,
CHI3L1, CHST3, CIAO1, CIAPIN1, CIB2, CIBAR1, CIRBP, CISD1, CKAP5, CKLF, CLCC1, CLDN15, CLEC4A, CLEC4C, CLIC4, CLIP4, CLP1, CLPX, CMC1, CMTM3, CMTM4, CMTR1, CNEP1R1, CNOT1, CNOT3,
CNOT4, CNOT6, CNOT6L, CNOT9, CNTLN, COG2, COL2A1, COLEC10, COMMD8, COPA, COPS2, COPS8, COQ6, COX17, COX6A1, COX7A2, COX7A2P2, CPD, CPE, CPEB4, CPLANE1, CPNE2, CPSF1, CPSF2, CPSF7,
CRABP2, CRAMP1, CREB1, CREB5, CREBL2, CREBZF, CRELD2, CRLS1, CRNKL1, CRTC1, CRY1, CSDE1, CSK, CSNK1G2, CSNK2A1, CSNK2A3, CSTB, CTDSP1, CTF1, CTPS2, CTTN, CUL1, CUL2, CUL4A, CUTALP,
CWF19L2, CXCL12, CYBC1, CYCS, CYP1A1, CYP39A1, CYP4V2, CYTH1, DAB2, DAGLB, DAND5, DARS1, DAZAP1, DBF4, DBIL5P, DBNL, DCAF10, DCAF15, DCAF7, DCBLD1, DCBLD2, DCDC2C, DCLRE1B, DCP1A, DCPH1,
DCPS, DDHD2, DDI2, DDOST, DDX20, DDX47, DDX52, DDX55, DECR2, DEPDC1B, DEPDC7, DHRS13, DHX15, DHX9, DIAPH3, DIP2A, DIPK1A, DIS3, DLX3, DNA2, DNAAF2, DNAAF5, DNAJB4, DNAJB6, DNAJC1,
DNAJC24, DNAJC4, DNALI1, DNASE2, DNM1L, DNMT1, DNPH1, DNTTIP2, DOHH, DONSON, DPY19L1, DRC9, DSN1, DST, DTD1, DTX2, DUSP16, DUSP8, DYNC1I2, DYNC1LI2, DYNC2I2, DYNLT1, DYRK1A, DZIP1, DZIP3,
E2F1, EBF1, EBF3, EBNA1BP2, ECHDC3, ECPAS, ECT2, EDA, EEA1, EEF2KMT, EEFSEC, EFCAB14, EFNA1, EFNA5, EGFL8, EGLN1, EI24, EIF1, EIF2AK1, EIF3E, EIF4A2, EIF5A2, ELF2, ELK4, ELMO2,
ELMO3, ELMOD2, ELOB, ENSA, EP400, EPAS1, EPB41L1, EPB41L4A, EPC1, EPC2, EPHA2, EPHB4, EPS15, ERAL1, ERCC3, ERGIC2, ERICH1, ERLIN1, ERP44, ESCO1, ESF1, ESPL1, ESR1, ESRP2, ESRRA,
ESYT3, ETFBKMT, EVC, EVI5, EVI5L, EWSR1, EXOC1, EXOC3, EXOC7, EXOSC10, EXOSC3, EXOSC8, EYA1, EZH2, FABP5, FABP5P3, FAF1, FAM114A2, FAM131C, FAM221A, FAM228A, FAM53C, FAM86B1, FAM86B2, FANCA,
FANCM, FARSA, FAS, FASTK, FBXL17, FBXL22, FBXL3, FBXL5, FBXL8, FBXO3, FBXO30, FBXO31, FBXO34, FBXO42, FBXW4, FCHSD1, FERMT3, FEZ2, FGF10, FGF7, FGFRL1, FH, FHL1, FIS1, FKBP15,
FLVCR1, FLVCR2, FNBP1L, FNDC3A, FNDC4, FNIP1, FOCAD, FOXJ1, FOXJ2, FRAT1, FRAT2, FRS2, FRS3, FUBP1, FUBP3, FXR2, FYB2, FYRD1, FYTTD1, FZD5, FZD8, FZR1, G3BP2, GAB1, GABARAP,
GABPA, GABPB1, GABPB2, GABRE, GALC, GALNT12, GALNT7, GART, GATA2, GATA3, GATAD1, GATAD2B, GATB, GBE1, GCFC2, GDAP2, GDNF, GEM, GEMIN8, GHDC, GID4, GIN1, GINS4, GIT2, GLIS1,
GLMN, GLT8D1, GLUD1, GLUD2, GMCL1, GMCL2, GMDS, GMEB1, GMIP, GNAI3, GNAO1, GNAS, GNAT2, GNPTG, GOLPH3, GOSR1, GOT2, GPATCH8, GPBP1L1, GPCPD1, GPR155, GREB1L, GRHL2, GRPEL1, GRPEL2,
GRSF1, GSTCD, GTF2A1, GTF2F1, GTF2H3, GTF2H4, GTF3C4, GTPBP2, GTPBP6, GXYLT1, H1-10, H2AC4, H2AC8, H2BC13, H2BC5, H3-3A, H3-5, HACD4, HAUS1, HAUS2, HAUS8, HCFC2, HDAC6, HDDC2, HDHD2,
HELZ, HERC4, HERC6, HIBADH, HIGD1A, HINT1, HIP1R, HIPK3, HIRIP3, HMBOX1, HMGCL, HMGN5, HMGXB4, HMMR, HNRNPA3, HNRNPD, HNRNPH1, HNRNPH3, HNRNPLL, HNRNPM, HNRNPU, HOXA10, HOXA13, HOXD11, HROB,
HSD17B10, HSF1, HSF2, HSP90AB1, HSP90AB3P, HSPA13, HSPA1A, HSPA1B, HSPA4L, HSPA9, HSPB8, HSPBAP1, HTR2C, HYLS1, IDH2, IFIT1, IFIT1B, IFIT2, IFNAR2, IFT22, IFT25, IFT27, IFT54, IFT57, IFT74,
IFT88, IGSF10, IKZF2, IL12RB2, IL17RB, IL1R1, ILF2, IMMP1L, ING1, INO80, INO80B, INO80C, INPP4B, INPP5B, INSIG2, INSR, INTS10, INTS2, INTS9, IPO8, IQCB1, IQGAP3, IQSEC1, IRAK1, IREB2,
IRS1, IRX1, IST1, ISY1, ISY1-RAB43, ITGB1BP1, ITGB7, ITGB8, ITPR3, ITPRIPL1, IWS1, JOSD1, JRK, JRKL, JUNB, KANSL2, KARS1, KATNAL2, KATNB1, KATNBL1, KCTD7, KDM1A, KDM4B, KDM4D, KDM4E,
KDM4F, KDM5C, KDM5D, KDM6A, KHK, KIAA0586, KIAA1328, KIAA1549, KIAA1671, KICS2, KIF16B, KIF22, KIF23, KIF2C, KIF4A, KIF4B, KIF7, KLC1, KLF2, KLF3, KLF7, KLHDC3, KLHL17, KLHL24, KLHL7,
KMT2C, KNSTRN, KPNA1, KRCC1, KRIT1, KRT10, KRT13, KRT15, KRTAP3-3, L1CAM, L3MBTL2, LAMA5, LAMB3, LANCL2, LARP1, LCA5, LCTL, LETM1, LETM2, LGALS3, LGMN, LIG1, LIMK1, LIN54, LIPA,
LIPG, LLGL1, LMF2, LMNB1, LMO4, LNPK, LONP1, LOXL4, LPCAT2, LPGAT1, LRCH3, LRIF1, LRR1, LRRC19, LRRC42, LRRC57, LRRC58, LRRC75A, LRRCC1, LRRTM3, LSM4, LSM6, LUC7L, LUC7L3, LXN,
LY96, LYPD6B, LZIC, LZTFL1, MAD2L2, MADD, MAGI2, MALT1, MAN1A1, MAN2B2, MAP1LC3B, MAP1LC3B2, MAP2K7, MAP3K14, MAP3K8, MAP3K9, MAP4K2, MAP4K5, MAP9, MAPK1, MAPK8IP3, MAPK9, MARCKS, MAST2, MAST3,
MASTL, MATR3, MAU2, MBD2, MBD4, MBIP, MBTD1, MCAM, MCM3AP, MCM6, MCM8, MDC1, MEA1, MEAF6, MECR, MED1, MED11, MED13, MED13L, MED14, MED15, MED16, MED6, MEST, METAP1D,
METAP2, METTL3, MEX3A, MFAP1, MFSD1, MFSD12, MGAT3, MGST3, MIB1, MICU3, MID1IP1, MIER1, MIER2, MIER3, MINDY3, MIS12, MITD1, MKI67, MKLN1, MKRN2, MKX, MLKL, MLST8, MLX, MMACHC,
MMS22L, MNDA, MNS1, MOB1A, MOB1B, MON1B, MON2, MORF4L2, MOSPD2, MPC1, MPP2, MPV17L, MRE11, MRFAP1, MRFAP1L1, MRI1, MRPL1, MRPL14, MRPL28, MRPL38, MRPL42, MRPL49, MRPS15, MRPS17, MRPS18A,
MRPS18C, MRPS2, MRPS26, MRPS31, MRTFA, MRTFB, MSH5, MT-ATP6, MT-CO1, MT-ND3, MT-ND4L, MTA1, MTBP, MTERF1, MTHFD1, MTHFS, MTMR12, MTRES1, MTRF1, MTSS2, MXI1, MYG1, MYL6B, MYLK3, MYNN,
MZT2A, MZT2B, N4BP1, N4BP2, N4BP2L1, NAA10, NAA15, NAA40, NAA50, NACA, NACC1, NAE1, NAF1, NANOS1, NAP1L1, NAPEPLD, NAPG, NAT1, NAT2, NBN, NCALD, NCAPD2, NCAPD3, NCBP3, NCOA2,
NCOA5, NDFIP2, NDUFA12, NDUFB2, NDUFB9, NDUFS8, NDUFV1, NEBL, NEIL3, NEK1, NEK2, NEK8, NEMP2, NEO1, NETO1, NF2, NFAT5, NFYC, NINL, NIT1, NIT2, NMD3, NME6, NOAZFP, NOL10,
NOL11, NOL7, NOLC1, NOP14, NOP56, NOP58, NOX1, NOXO1, NPC1, NPC2, NPHP4, NR1D2, NRBF2, NRF1, NSMAF, NT5C3B, NTF3, NTN4, NUCKS1, NUDT1, NUDT16L1, NUDT21, NUFIP2, NUP107, NUP155,
NUP188, NUP35, NUP37, NUP43, NUP88, NUSAP1, NUTF2, NXPE4, NYAP1, OARD1, OAS1, OASL, OBI1, OCRL, ODF2L, OGDH, OGDHL, OGG1, OGN, OLA1, OMA1, OMD, OPLAH, OPTN, ORAI2,
ORC2, OSBPL3, OSR1, OST4, PA2G4, PABIR2, PACSIN3, PAG1, PAIP1, PALD1, PAM, PANK4, PAPOLA, PAPPA, PARD6B, PARG, PARP1, PARPBP, PARVB, PASK, PATJ, PATL1, PAXIP1, PAXX, PBRM1,
PCBP2, PCDH10, PCDHB13, PCDHB8, PCGF6, PCIF1, PCM1, PCMT1, PCNP, PCNX4, PCP4L1, PCSK4, PDCL, PDIK1L, PDZD8, PER3, PEX1, PEX2, PEX3, PFDN4, PFDN6, PGAP6, PGPEP1, PHF19, PHF2,
PHF20L1, PHF7, PHIP, PHKA2, PHPT1, PHTF2, PIAS4, PIBF1, PIF1, PIGQ, PIK3C3, PIM1, PINK1, PITPNA, PKD2, PKDCC, PKN1, PKNOX2, PLA2R1, PLAGL1, PLAU, PLCD3, PLEKHJ1, PLEKHN1, PLK4,
PLRG1, PLTP, PNISR, PNPLA6, PNRC1, POC1A, POFUT3, POGZ, POLA1, POLD2, POLR1D, POLR2A, POLR2C, POLR2F, POLR2J, POLR2J2, POLR2J3, POLR3B, POLR3GL, POMK, PON2, POP4, POP7, POT1, PP2D1,
PPA1, PPDPF, PPFIBP1, PPHLN1, PPIL1, PPM1B, PPM1G, PPP1CB, PPP1R11, PPP1R16A, PPP1R2, PPP1R21, PPP1R2B, PPP1R2P1, PPP1R35, PPP1R8, PPP1R9B, PPP2CA, PPP2R2A, PPP3CA, PPP4R2, PPP4R3B, PPP6C, PRADC1, PRC1,
PRDM7, PRDM9, PRDX4, PREB, PRIM2, PRKAB1, PRKCA, PRKD3, PRMT2, PRMT7, PRPF38A, PRPF39, PRPF4, PRPS1, PRR18, PRRC2B, PRRG1, PRRX2, PSD, PSMA6, PSMA7, PSMB1, PSMB7, PSMC3IP, PSMD10,
PSMD14, PSME1, PSME4, PSMG2, PSPC1, PTCH1, PTDSS2, PTGER1, PTGES3, PTHLH, PTMA, PTPN11, PTPN14, PTPN3, PTPN6, PTPRM, PTPRQ, PTPRS, PUF60, PURB, PWWP2A, PXK, PXMP2, PYHIN1, QTGAL,
R3HDM2, RAB10, RAB11FIP1, RAB11FIP2, RAB11FIP3, RAB23, RAB27B, RAB28, RAB2B, RAB32, RAB35, RAB36, RAB6B, RAB9A, RABL6, RAD1, RAD51AP1, RAD51C, RAE1, RALGAPA2, RANBP17, RANBP2, RAP2B, RAPGEF6, RASGRP3,
RBAK, RBBP9, RBKS, RBL2, RBM12, RBM12B, RBM14, RBM14-RBM4, RBM22, RBM27, RBM28, RBM39, RBM48, RBMX, RBPJ, RCAN2, RCBTB1, RCC1L, RCHY1, RCN2, RDM1, RECQL, RECQL4, REEP4, RELL1,
REPS1, RET, RETREG2, REV1, REX1BD, REXO1, RHBDD2, RHEB, RHNO1, RHOBTB1, RHOBTB3, RIDA, RILPL2, RINT1, RMI2, RNASEH2A, RNF10, RNF126, RNF146, RNF187, RNF2, RNF207, RNF34, RNF38, RNLS,
RNPC3, RP2, RPA2, RPAP2, RPAP3, RPF1, RPL7L1, RPP30, RPRD2, RPS15, RRM2, RRP7A, RRP7BP, RSL1D1, RSPH3, RSRC2, RTEL1, RTN4IP1, RUFY2, RUMY1, RUMY2, RUMY3, RUMY4, RUNX1T1, RUNX2,
S100A8, SACK1D, SACK1H, SACS, SAFB, SAMD8, SAP130, SAPCD2, SARDH, SARM1, SASH1, SASS6, SCAF4, SCCPDH, SCLT1, SCML2, SCOC, SCRN2, SDAD1, SDC4, SEC13, SEC14L1, SELENOI, SELENOT, SEM1,
SEMA3G, SENP1, SENP2, SEPHS1, SERPINB8, SETDB2, SF3A2, SF3A3, SFT2D1, SGTA, SH3BP2, SHB, SIAH1, SIK1, SIK3, SIKE1, SIRT4, SIRT6, SKI, SKIDA1, SKIL, SLC10A7, SLC12A9, SLC16A1, SLC25A10,
SLC25A12, SLC25A13, SLC25A19, SLC25A2, SLC25A4, SLC25A40, SLC25A5, SLC25A51, SLC25A52, SLC26A7, SLC35A1, SLC35A5, SLC35B1, SLC35B3, SLC35E1, SLC35E3, SLC35F2, SLC35F5, SLC36A4, SLC39A3, SLC45A4, SLC4A10, SLC4A1AP, SLC4A2, SLC4A8,
SLC52A1, SLC52A2, SLC5A7, SLC71A2, SLC75A1, SLC7A6OS, SLC9A6, SLMAP, SLX1A, SLX1B, SMAD2, SMAP2, SMARCA5, SMARCAD1, SMC1A, SMG5, SMG7, SMIM7, SMPD3, SMPD4, SMPDL3B, SMU1, SMYD4, SNIP1, SNN,
SNRNP40, SNRPB, SNRPD3, SNTA1, SNW1, SNX13, SNX15, SNX16, SNX27, SOBP, SOCS4, SOD1, SOD3, SORL1, SOWAHB, SP1, SP3, SP8, SPAG1, SPAG5, SPAST, SPATA13, SPATA24, SPATA4, SPATA6,
SPATS2, SPCS3, SPDL1, SPECC1L, SPG21, SPIC, SPIN4, SPRED2, SPRING1, SPRYD4, SPTBN1, SQLE, SQOR, SRCAP, SRD5A3, SRP19, SRRM1, SRSF10, SRSF3, SSB, SSH1, SSR2, SSRP1, ST13, ST13P4,
ST13P5, ST6GALNAC2, STAC, STAG2, STARD10, STAT5B, STMN1, STON1, STON1-GTF2A1L, STRN3, STXBP1, STXBP2, STYK1, SUCLG2, SUMO2, SUMO3, SUN1, SUPT3H, SUPT7L, SUPV3L1, SUSD5, SV2A, SWT1, SYF2, SYK,
SYN3, SYNE2, SYNJ1, SYT11, SYT6, SYT8, SYVN1, TAB1, TAB3, TACC1, TACSTD2, TADA2B, TAF1B, TAF4, TAF6, TAF8, TAMM41, TANC2, TAOK1, TARS2, TBC1D1, TBC1D19, TBC1D22B, TBC1D32, TBC1D5,
TBC1D9, TBCCD1, TBK1, TBL2, TBL3, TBX18, TBX5, TCEA3, TCERG1, TCF24, TCF4, TCP1, TCP11L2, TDRP, TEF, TENT4B, TEX10, TEX30, TFAP2A, TFIP11, TGFB2, THADA, THOC2, THSD1, TIMP3,
TINF2, TIPE1, TLE2, TLE5, TLE6, TLK2, TM2D1, TM6SF1, TM9SF1, TM9SF2, TMA16, TMA7, TMA7B, TMBIM4, TMCO6, TMEM107, TMEM151A, TMEM158, TMEM165, TMEM168, TMEM175, TMEM243, TMEM245, TMEM248, TMEM255A,
TMEM266, TMEM33, TMEM38B, TMEM39B, TMEM64, TMEM67, TMEM87B, TMOD1, TMTC3, TNFRSF10A, TNFRSF10B, TNFRSF10C, TNFRSF10D, TNFRSF11B, TNFSF12, TNFSF12-TNFSF13, TNFSF13, TNNI2, TNPO3, TOM1, TOP1, TOP3A, TOR1B, TOX, TPM3,
TPRA1, TPST2, TRA2A, TRABD2B, TRAF6, TRAPPC10, TRAPPC11, TRDMT1, TRIM2, TRIM33, TRIM37, TRIM39, TRIM59, TRIM6, TRIOBP, TRIP10, TRIP12, TRIP13, TRIP6, TRIT1, TRMT11, TRMT44, TRMT6, TROAP, TRPT1,
TSC22D2, TSEN15, TSFM, TSPAN15, TSPYL4, TSR2, TSR3, TSSK4, TST, TSTD1, TTF1, TTF2, TUBB, TUBGCP3, TUBGCP4, TULP3, TUT4, TXLNG, TXN, TXNDC12, TXNDC16, TXNL1, TXNL4B, UAP1, UBA3,
UBA5, UBA52, UBB, UBC, UBE2B, UBE2C, UBE2J1, UBE2O, UBE2V2, UBE3A, UBE3B, UBL3, UBN1, UBR1, UBR7, UBXN4, UBXN8, UCHL3, UCHL5, UNC50, UNK, UQCRB, URB1, USF1, USF3,
USP10, USP16, USP21, USP28, USP37, USP46, USP54, USP6NL, UTP15, UTP20, UTP3, UTY, VAMP7, VAPA, VARS2, VCP, VDAC1, VDAC2, VDAC3, VEPH1, VEZF1, VEZT, VGLL3, VPS18, VPS25,
VPS28, VPS36, VPS54, VPS72, VRK1, VSX1, VTA1, WASF1, WASH2P, WASH3P, WASH4P, WASH6P, WASHC1, WASHC2A, WASHC2C, WBP1, WBP11, WDR17, WDR33, WDR45, WDR46, WDR5, WDR53, WIZ, WNK4,
WRN, WWC1, WWC2, WWP2, XIAP, XTBD1, YEATS2, YLPM1, YOD1, YTHDF1, ZBED3, ZBTB10, ZBTB14, ZBTB2, ZBTB26, ZBTB6, ZC2HC1A, ZC3H12B, ZC3H15, ZC3H18, ZC3H6, ZC3H7B, ZC3H8, ZC3HAV1L, ZC4H2,
ZCCHC10, ZDHHC17, ZDHHC20, ZDHHC6, ZDHHC8, ZFAND4, ZFAND5, ZFP1, ZFP2, ZFP62, ZFPM2, ZFX, ZFYVE26, ZFYVE9, ZGRF1, ZHX1, ZMYM1, ZMYM4, ZNF124, ZNF136, ZNF148, ZNF160, ZNF182, ZNF185, ZNF22,
ZNF236, ZNF263, ZNF267, ZNF275, ZNF277, ZNF280C, ZNF292, ZNF3, ZNF318, ZNF333, ZNF347, ZNF394, ZNF395, ZNF397, ZNF429, ZNF436, ZNF451, ZNF605, ZNF606, ZNF644, ZNF665, ZNF670, ZNF672, ZNF687, ZNF746,
ZNF76, ZNF770, ZNF821, ZNF880, ZNRF2, ZNRF3, ZRSR2, ZRSR2P1, ZSCAN26, ZSCAN29, ZUP1, ZWILCH
